Gene list: CRCGN017_MCF10A.TP53.M_24H:D07
Species: Homo sapiens
Database: Harmonizome dataset Carcinogenome Chemical Perturbation Carcinogenicity Signatures
Description: tretinoin 10.0 um perturbation at 24 h in MCF10A.TP53.M (Carcinogenome)
Set type: small molecule perturbation
Association: gene-small molecule perturbation associations by differential expression of gene following small molecule perturbation
Measurement: gene expression by L1000 assay

Increased expression (25):
- HOXA5 (homeobox A5)
- TCEA2 (transcription elongation factor A2)
- KCTD5 (potassium channel tetramerization domain containing 5)
- DYRK3 (dual specificity tyrosine phosphorylation regulated kinase 3)
- RPL39L (ribosomal protein L39 like)
- SNAP25 (synaptosome associated protein 25)
- IL1B (interleukin 1 beta)
- EPN2 (epsin 2)
- KLHL9 (kelch like family member 9)
- INPP4B (inositol polyphosphate-4-phosphatase type II B)
- IGHMBP2 (immunoglobulin mu DNA binding protein 2)
- LBR (lamin B receptor)
- HMOX1 (heme oxygenase 1)
- PKIG (cAMP-dependent protein kinase inhibitor gamma)
- NRIP1 (nuclear receptor interacting protein 1)
- POLD4 (DNA polymerase delta 4, accessory subunit)
- ALDH1A3 (aldehyde dehydrogenase 1 family member A3)
- HOXA10 (homeobox A10)
- HOXA4 (homeobox A4)
- FHL2 (four and a half LIM domains 2)
- GNA15 (G protein subunit alpha 15)
- NSG2 (neuronal vesicle trafficking associated 2)
- NKX2-2 (NK2 homeobox 2)
- HOXA7 (homeobox A7)
- PCNA (proliferating cell nuclear antigen)

Decreased expression (23):
KRT14, NSDHL, MSMO1, TUBA4A, PUF60, S100A4, HMGCS1, RGS2, UFM1, ACOT9, CTNND1, DSG1, HMGCR, IGF2BP2, SYNE2, ATP11B, SNCA, FSHB, BASP1, G3BP1, POMC, LCE2B, FLG
